Organism: Homo sapiens
Source: Enrichr library LINCS L1000 Chem Pert
Set type: genes differentially expressed after treatment with a drug or compound
Resource: https://clue.io/

Up-regulated or higher (124):
- ACP3 (acid phosphatase 3)
- ACSL3 (acyl-CoA synthetase long chain family member 3)
- AGR2 (anterior gradient 2, protein disulphide isomerase family member)
- AKR1C1 (aldo-keto reductase family 1 member C1)
- AKR7A2 (aldo-keto reductase family 7 member A2)
- ANO10 (anoctamin 10)
- APOLD1 (apolipoprotein L domain containing 1)
- APPBP2 (amyloid beta precursor protein binding protein 2)
- ARG2 (arginase 2)
- ATP1B1 (ATPase Na+/K+ transporting subunit beta 1)
- CALM1 (calmodulin 1)
- CD24 (CD24 molecule)
- CDK19 (cyclin dependent kinase 19)
- CDKN1A (cyclin dependent kinase inhibitor 1A)
- CEBPA (CCAAT enhancer binding protein alpha)
- CEMIP (cell migration inducing hyaluronidase 1)
- CEMIP2 (cell migration inducing hyaluronidase 2)
- CHRDL1 (chordin like 1)
- CIRBP (cold inducible RNA binding protein)
- CLGN (calmegin)
- CNN1 (calponin 1)
- COL14A1 (collagen type XIV alpha 1 chain)
- COMP (cartilage oligomeric matrix protein)
- CPE (carboxypeptidase E)
- CPS1 (carbamoyl-phosphate synthase 1)
- CPT1A (carnitine palmitoyltransferase 1A)
- CRISPLD2 (cysteine rich secretory protein LCCL domain containing 2)
- CSGALNACT1 (chondroitin sulfate N-acetylgalactosaminyltransferase 1)
- CTH (cystathionine gamma-lyase)
- CYP1B1 (cytochrome P450 family 1 subfamily B member 1)
- DACH1 (dachshund family transcription factor 1)
- DDC (dopa decarboxylase)
- DNAJC6 (DnaJ heat shock protein family (Hsp40) member C6)
- DSP (desmoplakin)
- EAF2 (ELL associated factor 2)
- EPAS1 (endothelial PAS domain protein 1)
- EPCAM (epithelial cell adhesion molecule)
- EPS8 (EGFR pathway substrate 8, signaling adaptor)
- FABP4 (fatty acid binding protein 4)
- FHL1 (four and a half LIM domains 1)
- FUCA1 (alpha-L-fucosidase 1)
- FXYD3 (FXYD domain containing ion transport regulator 3)
- FYN (FYN proto-oncogene, Src family tyrosine kinase)
- GDF15 (growth differentiation factor 15)
- GNAI2 (G protein subunit alpha i2)
- GPX2 (glutathione peroxidase 2)
- GREM1 (gremlin 1, DAN family BMP antagonist)
- GSN (gelsolin)
- H1-2 (H1.2 linker histone, cluster member)
- H2AC11 (H2A clustered histone 11)
- H2AC14 (H2A clustered histone 14)
- H2AC25 (H2A clustered histone 25)
- H2AC6 (H2A clustered histone 6)
- H2AC8 (H2A clustered histone 8)
- H2BC12 (H2B clustered histone 12)
- H2BC12L (H2B clustered histone 12 like)
- H2BC21 (H2B clustered histone 21)
- H2BC4 (H2B clustered histone 4)
- H2BC5 (H2B clustered histone 5)
- H2BC6 (H2B clustered histone 6)
- H2BC7 (H2B clustered histone 7)
- H2BC8 (H2B clustered histone 8)
- H2BC9 (H2B clustered histone 9)
- H3C10 (H3 clustered histone 10)
- H4C8 (H4 clustered histone 8)
- HLA-DQA1 (major histocompatibility complex, class II, DQ alpha 1)
- HSPA1A (heat shock protein family A (Hsp70) member 1A)
- IDI1 (isopentenyl-diphosphate delta isomerase 1)
- ITGA6 (integrin subunit alpha 6)
- KIF2C (kinesin family member 2C)
- KRT6A (keratin 6A)
- LAMP2 (lysosome associated membrane protein 2)
- LRBA (LPS responsive beige-like anchor protein)
- MAB21L2 (mab-21 like 2)
- MAPRE2 (microtubule associated protein RP/EB family member 2)
- MARCHF6 (membrane associated ring-CH-type finger 6)
- MSMB (microseminoprotein beta)
- MYO1B (myosin IB)
- NEBL (nebulette)
- NEU1 (neuraminidase 1)
- NKX3-1 (NK3 homeobox 1)
- NMU (neuromedin U)
- NTS (neurotensin)
- ODC1 (ornithine decarboxylase 1)
- PDE4B (phosphodiesterase 4B)
- PECAM1 (platelet and endothelial cell adhesion molecule 1)
- PIK3R3 (phosphoinositide-3-kinase regulatory subunit 3)
- PLCB1 (phospholipase C beta 1)
- PLPP1 (phospholipid phosphatase 1)
- PLPP3 (phospholipid phosphatase 3)
- PLVAP (plasmalemma vesicle associated protein)
- PNKP (polynucleotide kinase 3'-phosphatase)
- PPM1D (protein phosphatase, Mg2+/Mn2+ dependent 1D)
- PRAF2 (PRA1 domain family member 2)
- PRKACB (protein kinase cAMP-activated catalytic subunit beta)
- REEP1 (receptor accessory protein 1)
- REEP5 (receptor accessory protein 5)
- RHOB (ras homolog family member B)
- RNF43 (ring finger protein 43)
- RUNX3 (RUNX family transcription factor 3)
- S100A7 (S100 calcium binding protein A7)
- SC5D (sterol-C5-desaturase)
- SELENOP (selenoprotein P)
- SERPINA3 (serpin family A member 3)
- SERPINB3 (serpin family B member 3)
- SERPINB4 (serpin family B member 4)
- SERPINI1 (serpin family I member 1)
- SFN (stratifin)
- SLC12A2 (solute carrier family 12 member 2)
- SLC25A4 (solute carrier family 25 member 4)
- SPAG9 (sperm associated antigen 9)
- STK17A (serine/threonine kinase 17a)
- STK38L (serine/threonine kinase 38 like)
- STOM (stomatin)
- STXBP1 (syntaxin binding protein 1)
- SYT1 (synaptotagmin 1)
- TIAM1 (TIAM Rac1 associated GEF 1)
- TKTL1 (transketolase like 1)
- TM7SF2 (transmembrane 7 superfamily member 2)
- TOB1 (transducer of ERBB2, 1)
- TSC22D1 (TSC22 domain family member 1)
- TSC22D3 (TSC22 domain family member 3)
- TSPAN13 (tetraspanin 13)
- TSPAN7 (tetraspanin 7)

Down-regulated or lower (95):
LIMCH1, ASPH, ESR1, HOXB2, CAPN2, LDHB, KRT81, SLC16A3, LOC100505650, PXDN, RCN1, AMOTL2, INAVA, CAST, PSMB8, CDH3, PLAAT3, HNRNPH3, CCN1, KRT7, PDGFC, FBN2, EIF4A1, PNISR, ERAP1,
EGFR, SERPINH1, CDK4, TSKU, IGF2BP3, DMD, SORBS3, NRN1, VEGFA, JADE2, TUBB, MDK, TUSC3, VCAN, TFPI2, ZFP36L1, GBP1, MYOF, SYNCRIP, ZNF91, TRIP6, ADAM8, POLR2I, MYH10, GJA1,
TCERG1, FHL2, PLBD1, TPM1, ANXA3, MAPK13, ADM, TPBG, MMP9, SUB1, LGALS3BP, UBE2E3, PLAAT4, RRAS2, MRPL3, VGLL1, CD14, TSPAN4, WNT5A, NT5E, CRIM1, HDDC2, MRPL23, CA1, NME4,
IFITM3, PFN2, MRPL19, NFIB, MUC16, ARHGEF2, DPYD, ZIC1, FCGBP, CD200, SPP1, CDC20, VIM, SRC, ZBED2, LY6E, NAP1L1, SPRY2, BHLHE40, KCTD12

Set: LJP005 BT20 24H-XMD16-144-10
